Organism: Homo sapiens
Source: Harmonizome dataset Carcinogenome Chemical Perturbation Carcinogenicity Signatures
Set type: small molecule perturbation
Association: gene-small molecule perturbation associations by differential expression of gene following small molecule perturbation
Measurement: gene expression by L1000 assay

Increased expression (52):
ST3GAL5, ABHD6, MCOLN1, COL11A1, PTGS2, WASHC5, CIAO3, CASP10, MEF2C, MMP2, TENT4A, HYOU1, BRD9, RPP38, PRCC, PMM2, PPP1R13B, ST6GAL1, IFNGR2, FUT1, SPRED2, DNMT3A, SERHL2, ZNF557, E2F5,
ALAS1, DNAAF5, CDH12, PPOX, SIRT3, SCARF1, GIMAP6, TRIM46, FCHSD2, CX3CL1, AIRE, SOCS2, TESK1, SCAMP5, RNF31, TIE1, EMCN, APOL5, FBXL12, TNFRSF17, ANGPTL2, ACVRL1, PRDM1, TAS2R16, IL10,
TIMP2, SGCB

Decreased expression (29):
CD81, BASP1, DSG2, HSPA8, MPC2, TM9SF3, OXA1L, PHKA1, FABP5, PLP2, MRPS2, CST3, TLCD3A, CORO1A, TIMM9, PRCP, SNX6, UFM1, UQCR10, CMTM6, REPS2, WASHC4, HSPA1A, TSPYL1, CYBA,
TMSB4X, EDF1, MRPS33, TFF3

Gene list: CRCGN017_MCF10A.WT.HP_24H:D02
omeprazole 33.33 um perturbation at 24 h in MCF10A.WT.HP (Carcinogenome)
